Perturbed factor: Bcl11b (DataSet_11_207)
Species: Mus musculus
Database: KnockTF
Method: differential expression after knockdown or knockout of a transcription factor or cofactor; direction is not given

Most changed genes, in the source's order (500):
Xist, Ttr, Mup4, Tfap2e, Cxcl2, Mbl2, Or8b12i, Hbb-bh1, Pip, Cxcl1, Or5d18, Ppp1r27, Mael, Dlx1, 9530036O11Rik, Timm8a2, E030030I06Rik, Prss56, 5430402E10Rik, Vmn1r11, Or5g26, Hbb-y, Hoxb5, Or55b4, Or13c7b,
Acadm, Obp2a, Lhcgr, Dkk4, Atrnl1, G530011O06Rik, Igfbp1, Crisp3, Saa3, Sct, Serpind1, Vmn1r171, Lhx1, 5033404E19Rik, Fezf2, Csf3, Naa11, Asic3, Synpr, Trim31, Atoh8, Nlrp4a, Gm4792, 1600025M17Rik, Scgb2b27,
Tnf, Ocstamp, Gad1, Ctsll3, Ankrd7, Adipoq, Hmgb4, Glra4, Cyp2c39, Lrrc37, Cyp2d34, Tex36, Triml1, Klk12, Tph2, Tnp2, Gm10804, Neurod4, Samt4, Krtap6-7, Acnat2, Arhgap36, Arl2bp, Tbx21, Cyp2b10,
Krtap7-1, Pah, 1700007J10Rik, Dmp1, Mylk4, Snord116, Mpped1, Oas1h, Tbr1, Nr1i3, 6030498E09Rik, Asb14, Bcl11b, Or52e15, Actl11, Hcrtr1, Vtn, Csn3, 4933411G06Rik, Cnih3, Tuba3b, Ddx4, Fam246a, Nr0b1, Ugt2b5,
Tmem121, Tmprss11f, Svs4, Piwil1, Crisp1, Kplce, Zbtb16, Timd7-ps, Prame62, Gys2, Klk1, Klk1b3, Ccl5, Cd8b1, 1810006J02Rik, A4gnt, Fxyd2, Krtap1-5, Cga, Ccdc73, Lce1c, Mepe, Lrrc66, 1700016H13Rik, Dazl,
Nts, Pax4, Cpne6, Fam181a, Tmem163, 1700056E22Rik, Kcnj2, Usp17la, Cylc2, Slc6a13, Wscd1, A930007I19Rik, Pou4f2, Cd209g, Gzmg, Armc12, 4933416M06Rik, 4930578I06Rik, Prdm14, Erbb4, 5430401F13Rik, E430016F16Rik, Chst3, 4930558K02Rik, BC147527,
Areg, Ca6, Or14j9, Klra15, Or6e1, Vmn1r43, Adam26a, Mpp4, 5430437J10Rik, Elane, Ucn3, Serpina3c, Ttc23l, Maml2, Rxfp1, Tcstv3, Catsperg2, Stmn4, Slco1c1, Nppb, Slc17a1, Npy, Mos, Tnfaip3, 4930455H04Rik,
Tmprss15, Nmu, Lsamp, P2ry1, Klrc2, Lyg2, Ttpa, Sds, Serpinb9g, Ly6f, 4930453L07Rik, Tmigd1, Fam43b, Mlc1, Or51e2, Fv1, Il17b, 1700048M11Rik, BC030500, Hpx, 1700071K01Rik, Adam6b, Il21r, Defb15, Icam5,
Spmip8, Spp1, Sprr2j-ps, Gm614, Dnase1, Mcpt1, Gm13752, Pnliprp2, Barx2, Scn4b, Gpr25, 4930402F11Rik, Adh6-ps1, Csn1s1, Gzmk, Htr6, 4932702P03Rik, Ccl28, Lipc, Plscr1l1, Zc3h12a, Klf15, H2-M9, 4632428C04Rik, 4933416I08Rik,
4930564C03Rik, Prl8a8, Sv2c, Ms4a4c, Slc22a7, Defb42, Treml6, Hrg, Cacng3, Hao2, Tpsg1, Hs3st4, Chrna2, Cyp17a1, Isx, Smlr1, Aqp12, Hoxd9, AA545190, Trh, Sdr16c6, Strip2, Gm4871, 4930511A02Rik, Degs1l,
Evx2, Mrgprb1, Col4a3, C4bp, Syt13, Gjd2, AU022793, Ifnab, Igbp1b, Cbln4, Nxph2, Prss52, Cd200r4, Pabpc6, Acot3, Ptgs2, Ctsw, Cldn19, Zp3r, Kcne5, Gpr26, Cpa5, 1700080N15Rik, Cyp4f14, Spink10,
Kif26a, Gm5485, Neurog2, 4930474H20Rik, Slc6a1, Spata4, Il6, Klhl40, Plin4, Abca16, Sox1, Zfp386, Fcrl1, Krt15, Omg, Tdrd5, Gm17762, Or4c3d, Rgs9bp, Txndc2, Samd11, Chrnb3, Hand2, Grik1, Bmp10,
Cryba4, Ambn, Proc, Rnf133, Spink5, AY074887, Neurod6, Pygo1, 4933405O20Rik, Tdpoz1, Fkbp6, Atp1a4, Vmn1r51, Upk3b, Mrap2, H2-M10.1, Adam6a, Itih1, Naip5, Shpk, Mug1, Vmn1r25, Gstt4, 1700121N20Rik, Hcn3,
Pate4, Gabra5, Lyzl4, Igsf10, Rrad, Foxn4, Klrk1, Fgg, 1700012I11Rik, Ptx4, Hif3a, Nrn1l, C730036E19Rik, Lcn5, E330017L17Rik, Nrg3, Cd200r3, Mlana, 4932414N04Rik, Nmur2, Bnc1, Krtap6-2, Prps1l1, Capza3, Gm3604,
Lpo, 4930568G15Rik, D630024D03Rik, Pdk4, Krt77, Gm14743, Gpd1, Mndal, Rph3a, Nxf3, Cst13, Apol8, Slc10a6, Edar, Rnase1, 4933417E11Rik, Tomm20l, Gpha2, Defb3, Ifna11, 4933427E13Rik, Prl7a2, Mss51, Duxf4, Scel,
Stoml3, Slc26a10, Krt76, Vmn1r148, Dbpht2, 5830444B04Rik, Speer6-ps1, H2-Ob, Gzmn, 5430434I15Rik, Stom, Tex56, 4933421I07Rik, Akr1c21, Tas1r1, Kis2, Dlgap2, Crybb2, Rab17, 4930509E16Rik, Cbln1os, Ucn, Atp2b2, 1700006A11Rik, Serpina3i,
Or52n4, Ghsr, Cebpd, Cd79a, Cyp3a16, Pilra, 1700123O21Rik, Sfn, Mmd2, Itgb1bp2, 7630403G23Rik, Chrnd, Zfp616, Rpe65, Prl7c1, Rgl3, Cited4, Tmem150b, Tbc1d21, Gm19277, Gabrg2, Spink4, Mroh9, Ntn5, Gls2,
Cdh18, Pbsn, Epcip, Lmod3, Six6, 1700003G18Rik, Fam209, Ndrg1, Msh4, Iqcf5, Trim16, 1700097N02Rik, AI507597, Or52b1, Cnga4, St18, Gcgr, Bend7, Slc1a6, Pom121l12, Trpm8, Il13, Dmrtc2, 4933406G16Rik, Ifng,
Obp1a, Ltk, Or52z1, 4933438K21Rik, Brd10, 1700073E17Rik, Cst8, Ankrd63, Pbp2, Ear3, Egln3, Lce1m, Hhipl2, Irs4, Ush1c, Lce1l, Ca9, Slc10a1, Rasgef1c, Gm4371, Tex24, Prl2b1, Rbp2, Asic4, Rnf207,
Ncam2, Cd300lg, Opcml, Oc90, Reg3d, Ankrd2, Pbld1, Cyp2j11, Uts2r, Gm3716, Asb16, Ckm, Krtap5-5, Aqp7, Rec8, Vwce, 2410018L13Rik, Alox12b, Ccl11, Vmn1r56, Lag3, Pzp2, Dcdc2c, Trim30d, 2700089I24Rik
